Organism: Homo sapiens
Source: Enrichr library LINCS L1000 Chem Pert
Set type: genes differentially expressed after treatment with a drug or compound
Resource: https://clue.io/

Up-regulated or higher (22):
- BATF (basic leucine zipper ATF-like transcription factor)
- BLMH (bleomycin hydrolase)
- CACNA1D (calcium voltage-gated channel subunit alpha1 D)
- DNTTIP2 (deoxynucleotidyltransferase terminal interacting protein 2)
- DSG2 (desmoglein 2)
- DTL (denticleless E3 ubiquitin protein ligase adapter)
- DUSP22 (dual specificity phosphatase 22)
- EDA (ectodysplasin A)
- EPS15 (epidermal growth factor receptor pathway substrate 15)
- ETF1 (eukaryotic translation termination factor 1)
- IDUA (alpha-L-iduronidase)
- IFT81 (intraflagellar transport 81)
- KANSL1L (KAT8 regulatory NSL complex subunit 1 like)
- KAZN (kazrin, periplakin interacting protein)
- KCNJ5 (potassium inwardly rectifying channel subfamily J member 5)
- OLFML2B (olfactomedin like 2B)
- PPFIBP2 (PPFIB scaffold protein 2)
- PPIA (peptidylprolyl isomerase A)
- PTK2B (protein tyrosine kinase 2 beta)
- RPAP1 (RNA polymerase II associated protein 1)
- XPNPEP1 (X-prolyl aminopeptidase 1)
- YWHAQ (tyrosine 3-monooxygenase/tryptophan 5-monooxygenase activation protein theta)

Down-regulated or lower (25):
- AFF1 (ALF transcription elongation factor 1)
- APOF (apolipoprotein F)
- ASS1 (argininosuccinate synthase 1)
- ATP5MJ (ATP synthase membrane subunit j)
- ATP6V1A (ATPase H+ transporting V1 subunit A)
- ATP9A (ATPase phospholipid transporting 9A)
- BLK (BLK proto-oncogene, Src family tyrosine kinase)
- BMP7 (bone morphogenetic protein 7)
- BTD (biotinidase)
- CACNA1I (calcium voltage-gated channel subunit alpha1 I)
- CD7 (CD7 molecule)
- CILP (cartilage intermediate layer protein)
- DHRS2 (dehydrogenase/reductase 2)
- DSCR4 (Down syndrome critical region 4)
- FPR2 (formyl peptide receptor 2)
- HOXB8 (homeobox B8)
- ICAM1 (intercellular adhesion molecule 1)
- IL1R1 (interleukin 1 receptor type 1)
- NQO2 (N-ribosyldihydronicotinamide:quinone dehydrogenase 2)
- PHKB (phosphorylase kinase regulatory subunit beta)
- PLXNA1 (plexin A1)
- RAI14 (retinoic acid induced 14)
- RFC5 (replication factor C subunit 5)
- S100A13 (S100 calcium binding protein A13)
- USP7 (ubiquitin specific peptidase 7)

Gene list: CPD003 MCF7 24H-halofantrine hydrochloride-10.0
